LJP008 HEPG2 24H-VE821-10
Homo sapiens, Enrichr library LINCS L1000 Chem Pert

Set type: genes differentially expressed after treatment with a drug or compound
Resource: https://clue.io/

Up-regulated or higher (48):
AKR1C1, AKR1C2, ARG2, ASAH1, BASP1, BCAT1, BEX1, BZW2, CDKN1A, CEACAM1, DDIT3, DDIT4, DDX3Y, EIF1AY, ENC1, EPAS1, FOSL1, GALNT14, GPNMB, H2AC6, H2BC12, IDS, LPAR6, MAP1LC3B, NQO1,
NUPR1, PLAAT3, PLEKHB2, RRAGD, SERPINE1, SLC16A7, SLC25A36, SLC5A6, SLC7A11, SPATA20, SPP1, SQSTM1, STX3, SYT1, TGFB1, TIGAR, TPP1, UCHL1, VAT1, VGLL4, VLDLR, YARS1, ZMAT3

Down-regulated or lower (75):
- AURKB (aurora kinase B)
- IFI27 (interferon alpha inducible protein 27)
- KIF20A (kinesin family member 20A)
- DLK1 (delta like non-canonical Notch ligand 1)
- CCNB1 (cyclin B1)
- F3 (coagulation factor III, tissue factor)
- FBLN5 (fibulin 5)
- BIRC5 (baculoviral IAP repeat containing 5)
- ADD3 (adducin 3)
- EPHA3 (EPH receptor A3)
- PFDN4 (prefoldin subunit 4)
- PLAGL1 (PLAG1 like zinc finger 1)
- SPTAN1 (spectrin alpha, non-erythrocytic 1)
- CKB (creatine kinase B)
- AQP1 (aquaporin 1 (Colton blood group))
- C2CD5 (C2 calcium dependent domain containing 5)
- LEPR (leptin receptor)
- HAT1 (histone acetyltransferase 1)
- PRC1 (protein regulator of cytokinesis 1)
- FGFR2 (fibroblast growth factor receptor 2)
- IGF1 (insulin like growth factor 1)
- MATN2 (matrilin 2)
- NEK2 (NIMA related kinase 2)
- CENPF (centromere protein F)
- AMFR (autocrine motility factor receptor)
- VRK1 (VRK serine/threonine kinase 1)
- TMEM176B (transmembrane protein 176B)
- VCAN (versican)
- H2AX (H2A.X variant histone)
- CCNB2 (cyclin B2)
- PLSCR4 (phospholipid scramblase 4)
- CDC25B (cell division cycle 25B)
- PLEKHJ1 (pleckstrin homology domain containing J1)
- ENPP2 (ectonucleotide pyrophosphatase/phosphodiesterase 2)
- SLC24A3 (solute carrier family 24 member 3)
- JCHAIN (joining chain of multimeric IgA and IgM)
- HMGB2 (high mobility group box 2)
- HBB (hemoglobin subunit beta)
- CD44 (CD44 molecule (IN blood group))
- DPT (dermatopontin)
- GAL (galanin and GMAP prepropeptide)
- NMU (neuromedin U)
- ISLR (immunoglobulin superfamily containing leucine rich repeat)
- CXCL12 (C-X-C motif chemokine ligand 12)
- CDKN3 (cyclin dependent kinase inhibitor 3)
- FGFR3 (fibroblast growth factor receptor 3)
- CDH1 (cadherin 1)
- CDK1 (cyclin dependent kinase 1)
- NDC80 (NDC80 kinetochore complex component)
- CCNA2 (cyclin A2)
- CDC20 (cell division cycle 20)
- PXMP2 (peroxisomal membrane protein 2)
- PTTG1 (PTTG1 regulator of sister chromatid separation, securin)
- EXOSC4 (exosome component 4)
- COL3A1 (collagen type III alpha 1 chain)
- XYLT1 (xylosyltransferase 1)
- STMN1 (stathmin 1)
- COL15A1 (collagen type XV alpha 1 chain)
- POLE2 (DNA polymerase epsilon 2, accessory subunit)
- PBK (PDZ binding kinase)
- SLIT2 (slit guidance ligand 2)
- PCP4 (Purkinje cell protein 4)
- KANK2 (KN motif and ankyrin repeat domains 2)
- PBX1 (PBX homeobox 1)
- CLU (clusterin)
- MYBL2 (MYB proto-oncogene like 2)
- KIF18B (kinesin family member 18B)
- DCN (decorin)
- DLGAP5 (DLG associated protein 5)
- ASPM (assembly factor for spindle microtubules)
- LAMA4 (laminin subunit alpha 4)
- EFEMP1 (EGF-like fibulin extracellular matrix protein 1)
- CKS2 (CDC28 protein kinase regulatory subunit 2)
- CD24 (CD24 molecule)
- PLK1 (polo like kinase 1)
